Set: GABRR1
Species: Homo sapiens
Database: Enrichr library LINCS L1000 CRISPR KO Consensus Sigs
Set type: genes differentially expressed after knockdown, knockout, mutation or overexpression of the named gene
Resource: https://maayanlab.cloud/sigcom-lincs/#/Download

Up-regulated or higher (243):
A2M, ABCB6, ACAT2, ADGRF5, ADGRG2, ADGRG6, ADH1B, ADK, AGR2, AKR1C1, AKR1C2, AKR7A2, ALCAM, ALDH1A2, ANXA6, AP2S1, APLP2, APOA1, ASF1B, ATP5F1E, ATP5ME, ATP5MG, ATP6V1D, ATP8A1, AURKA,
AURKB, BAD, BCL11A, BCL7B, BEX3, BIRC5, BMP4, C4BPA, C6, C7, CACNA2D2, CADM1, CAPZB, CCL19, CCL21, CCNB2, CCNF, CD300A, CD36, CD52, CD99, CDC25C, CDC42, CDC45, CDCA3,
CDK1, CDKN2C, CEBPA, CES1, CETN2, CHRDL1, CLU, COBLL1, COL18A1, COMMD8, CPB2, CPE, CRIP2, CST3, CYB5A, CYP4B1, DCPS, DDOST, DLGAP5, DLK1, DPYD, DPYSL3, ELN, ELOVL6, EMC9,
EMP2, ENO1, EPHA4, EPHB2, ESPL1, FAM162A, FASN, FBLN1, FGG, FMO2, FOXF1, FRZB, FXYD6, G6PD, GANAB, GCHFR, GDE1, GGCT, GNG10, GNG11, GPC3, GPSM2, GPX3, GSTM3, GUCY1A1,
GUCY1B1, GUK1, HADH, HEBP1, HGSNAT, HLA-DQB1, HLF, HMGB3, HMGCS1, HOPX, HOXD1, HP, HPGD, HYOU1, IGFBP2, IMPA2, ITGAE, KANK2, KIF20A, KRT18, KRT19, KRT8, LBR, LDOC1, LGALS1,
LMNB1, LMO3, LSM2, LSM5, LSM6, LTA4H, MAD2L1, MAOA, MAP2K6, MAP7, MAT2A, MEA1, MED28, MELK, MFAP4, MGP, MIF, MPZL2, MREG, MSMO1, MXD4, MYH11, NDNF, NEK2, NETO2,
NKX2-1, NMU, NNMT, NPTX2, NPY, NR2F1, NRGN, NSG1, NUCKS1, OIP5, PAFAH1B3, PCP4, PEG10, PFDN4, PFDN5, PGD, PIMREG, PIR, PLA1A, PLA2G2A, PMM2, POLB, PON3, PPA2, PPP1R3C,
PRC1, PRDX4, PRKAR1A, PRMT2, PRPF19, PSMF1, PSRC1, PTGIS, PTMS, PTN, PTTG1, RACGAP1, RAD23B, RARRES2, RBM3, RBP1, RBP4, RBX1, RDH11, REEP1, RGS3, RNASE1, RNASEH2A, RPA3, RPS4Y1,
RTN1, RWDD1, SC5D, SCML1, SERPIND1, SERPINF1, SFTPA2, SFTPB, SFTPC, SFTPD, SKAP2, SLC2A4RG, SLCO2A1, SLIT2, SNAP29, SORL1, SPARCL1, SPC25, SPINK2, SPON1, SPTSSA, SSBP2, SUSD4, SUV39H1, TACC3,
TAF15, TAGLN2, TBL1X, TGM2, THAP7, TIMM17B, TMEM106C, TMEM14B, TMSB15A, TMT1A, TPGS2, TRAPPC2L, TSPAN5, TSPYL5, TXNDC9, VWA1, VWF, WFDC2

Down-regulated or lower (248):
SIRPA, NT5E, ZC3H12A, STC2, IFIT1, SLC2A10, ETHE1, CEACAM7, ANPEP, KRT6A, S100A8, CXCL3, BIRC3, MUC13, CALB1, PCNA, RCAN1, IKZF1, KLF4, DNAJC2, PRTN3, PI3, AOC1, POSTN, TRIP6,
JAG1, HMOX1, FTH1, PTPRZ1, RNASE3, SCGB2A2, AQP3, TIPARP, VEGFA, ELF1, NRCAM, PIP5K1B, LTF, MVP, FGF1, ITPRID2, MMP8, TNFSF10, TLR4, MXI1, CDH17, SOD2, ECM1, FCGBP, GADD45A,
PMAIP1, TTN, GOLGA8A, CKM, TUBB2A, S100P, TNNT1, RTN2, BPI, BHLHE41, PLAU, RSAD2, PFKFB3, ALOX5AP, SLC39A14, NAMPT, PTHLH, AKAP9, STATH, MAN1C1, MYL1, LRRC2, PMP2, PSMB8, CLIP1,
MICB, PLAUR, GRAMD2B, PADI2, IL32, INAVA, TNFAIP6, PPFIA1, CHD7, LGALS4, IFI44L, GABRP, MPO, TIMM22, TRIM22, CEACAM1, MT1H, SLC16A1, SLC30A1, MT2A, SAMD9, HSPH1, DRC9, SLC7A1, ZNF281,
SLC2A5, EGR1, TFF1, CCL20, CITED2, TUFT1, MYH2, TPM3, SPRR1B, CLC, FOXO1, MFAP5, ABHD4, ADAM10, ADM, MT1G, CXCL11, RNASE2, HLA-B, IFI27, CA12, ATP2A1, MS4A3, SAT1, DEFA4,
CXCL1, DLD, CHST15, MAF, ELANE, MT1HL1, KLK6, PDE4DIP, FNDC3B, RAB11FIP1, C1GALT1, SLC12A2, POPDC3, MT1X, ZNF195, ZNF91, SERPINB2, SCGB2A1, LGALS3BP, IL1RN, DSP, RSRC2, DDX21, ZNF395, SNAI2,
MT1F, PPBP, SERPINB5, MT1E, TCN1, TGFA, TKTL1, EFHD1, KLHL41, S100A12, KRT81, HEPH, FSCN1, VNN1, HBEGF, IFIT3, MYBPC1, TSPAN1, TPM2, SCGB1D2, LRP4, PKP2, CEBPB, S100A7, OPTN,
CX3CR1, KRT14, DNAJC6, DMXL2, MT1M, TNFRSF10B, DMPK, CSRP3, CEMIP, GPRC5B, NRBF2, CXCL5, ITGAM, STAR, PRG2, ITGA6, HOMER3, RUBCNL, TPD52, RIN2, DNAJB9, ATF4, MARCKSL1, EIF3A, MYRF,
TAP1, ZMAT3, RELB, NAT1, CD74, ISG20, IRS2, HSD11B2, ABCA1, ANKRD11, MYL2, OLFML2A, INHBA, CXCL8, ARL14, DIPK1A, GSDMB, KRT23, CDKN1A, MAP1LC3B, LAMC2, IRF1, CEACAM8, PARP12, ADAMTS5,
ACTA1, CYP27B1, OPHN1, SOX9, HK2, FXYD3, SPRR3, IFITM1, KRT17, BIK, SIK1, ALOX5, CASP10, CCN2, BAMBI, CLIC5, S100A9, CAPN3, CA2, HBD, AZU1, SATB2, CRYAB
